# SPINK2

Organism: Homo sapiens
Source: Harmonizome dataset LINCS L1000 CMAP CRISPR Knockout Consensus Signatures
Set type: gene perturbation
Association: gene-gene associations by differential expression of gene A following perturbation of gene B
Measurement: gene expression by L1000 assay

serine peptidase inhibitor Kazal type 2 (NCBI Entrez Gene Database, 6691)

Increased expression (250):
GAPDH, POLG2, PTK2, ARPP19, RPS4Y1, S100A9, COQ8A, FABP4, CD9, IDO1, TNNT1, BAMBI, SYNGR3, RSL24D1, NDUFB5, SST, MXRA7, TMEM14B, CKS2, CA2, H1-2, ZNF277, CYP1A1, PDCD10, TIMM22,
LCN2, EAF2, METTL5, TXNDC9, H2AC25, FXYD2, LSM1, FAM162A, RCN2, NDUFAB1, TM7SF2, NVL, ADIRF, APOBEC3G, RBM3, CCNG2, COX7A2, PRKAR2B, NSA2, COX7A2L, HINT1, VAMP5, SNRPD2, AMDHD2, DNAJA3,
COMP, XCL1, NMD3, CDKN1C, GZMK, MRPS33, PHTF2, SELENOW, EEF1E1, CNIH4, EIF1AY, ADK, ANXA4, EVI2A, HSBP1, FN1, SLC38A2, GUK1, PSMA6, RPL10A, PFDN4, THBS1, IFT20, RPL29, IL18,
AP3S1, TPM4, DNAJB9, UPK1B, RPL35A, AKR7A2, REEP5, SNX3, NPY1R, CITED2, GUSBP3, SNRPG, TMEM126B, TOB1, LEFTY1, GPRC5A, DNMT3A, EIF3F, SAT1, CST7, MRS2, DUSP11, LYRM4, PPARG, RPS27L,
ICAM4, RPL36, LDOC1, PNRC1, CEACAM6, TP53TG1, CACNA1A, TRAPPC2L, CXCL8, SDHAF3, HMGN3, WT1, RAB9A, SUGCT, PTGER3, H2AC6, RPL13A, RPL14, GNG10, ORC4, EEF1B2, RPA3, WSB1, MMADHC, NUPR1,
BANK1, WASHC3, RAP2A, COPS2, ARMCX3, CD58, OSER1, CYB5R1, RPS14P3, SELENOT, IGBP1, RWDD1, BPHL, RNF11, NPIPB3, SUPV3L1, DYNLT1, AMZ2, PSMA5, PYCARD, PRDX4, CXCL9, COXFA4, JUP, DCTN6,
TIMM8B, CSTA, SPTSSA, SNAP23, COX7B, RPL15, PIGP, SKP1, IRF4, FTH1, EIF3I, COMMD8, SAR1B, CYP11B2, PLN, NSG1, AOPEP, MRPL57, CLIC3, NDUFA7, RSL1D1, ARMCX1, TBCA, SNRNP25, RPS8,
LITAF, UQCR11, HTRA1, MRPL17, RAB11FIP1, PPA1, TSPAN31, PCLAF, ALDOA, MPG, ADI1, CCK, CASP8, MYCN, LLGL2, POLR2G, SNHG32, RPP40, C11orf58, PAM16, ATP6V1G1, ADSL, GTF2A2, NFU1, POLR1D,
DPM1, CCL5, TFPI2, TSPOAP1, SKIC8, RNF167, LBH, TMEM59, C1D, ATP5F1C, CCND2, BTF3, TMEM50B, GMCL1, ANXA3, CCNG1, YPEL5, TSC22D1, AVPI1, DDN, F2RL1, SERPINB1, UBE2B, CYB5A, MYLIP,
TSPAN13, IBSP, AKIP1, ITM2C, CXCL11, S100A7, MS4A1, KLK5, PLA2G12A, KYNU, TCAP, SNX11, SIX1, BCAS3, ECI2, MRPL33, ITGB3BP, PSMD10, SH3GLB1, TOX3, S100A10, TGDS, ACOT13, ATF3, NME4

Decreased expression (249):
ARHGEF12, GLOD4, APLP2, GRIA2, ZDHHC6, CEBPA, DDAH1, LTF, SERPINA1, CSRP2, NES, TMEM176B, FMO2, XIC, FABP7, PTN, CTSZ, ALOX5AP, ANO1, PCDH9, SORBS2, MGP, A2M, ABLIM1, LRIG1,
INSR, MAOB, MGLL, NEFH, AKAP12, MSL1, TADA2A, MAN1C1, IGF1, GATM, GNAS, TM9SF3, AZGP1, MPPED2, EGR2, EPB41L3, PSD3, COL6A1, CD93, SLIT2, TUBB4B, PRPF8, PTCH1, USP7, IRS2,
SLC4A4, PBX3, TAF15, VIM, HYOU1, COL6A2, IRAK1, HMGCS2, TRPS1, MSN, HCLS1, MOXD1, DPYD, ZIC1, CHI3L1, TMEM176A, KCND3, CHST2, RRBP1, NR2F1, PLCL2, NCOR2, GOLGA8A, BHLHE41, SLC1A1,
MTUS1, CNR1, PRKDC, ZEB1, NCKAP1L, MMP7, ADGRL2, COBL, GOLM1, MAP3K5, IFI16, RELB, RUFY3, NFASC, FOXM1, NDNF, NCOA6, ANP32E, GOLGA8H, EFNB2, PIM1, NID1, AKT3, PDE4A, PAFAH1B1,
PBX1, FOXN3, KRT15, GARS1, PPP2R1B, CDC20, NASP, NFIB, HNRNPAB, LAIR1, HNRNPA2B1, ACD, MXRA5, SCGB1D2, LMNB2, UBE4A, NIBAN1, FBLN5, TICAM1, RAD23B, GIMAP4, CRAT, NBPF10, ISLR, PRRC2B,
ZFP36L2, CFI, CES1, NTRK2, CD163, CX3CR1, ELAPOR1, GPM6A, PRPF3, PTBP1, ADAMTS5, DNMBP, NOVA1, CD14, LUM, MAGEA3, TNS1, MB, RGS5, KMT2A, EXPH5, MAP7, RUBCNL, SLC7A7, ATP1A1,
ACSL1, LAPTM5, SLC43A3, FGFR3, TSPAN5, TENM1, MTMR11, GNA11, RUNX1T1, CPVL, DACH1, ABHD2, SERPINB5, TUG1, TAPBP, WNK1, ADO, TRIP13, TATDN2, SMC1A, HSD17B6, IGF2BP3, TMSB15A, BACH2, AGT,
STEAP3, MAGI2, GANAB, LEF1, AQP3, RRM1, HNRNPA1, TRAF3, EIF6, WLS, ALOX5, SMARCA2, GRAMD1C, ACP2, DOCK9, NCAPD3, HNRNPM, TBC1D1, RPS6KA2, RGCC, SMCO4, SRSF5, COL4A1, SSRP1, BGN,
SCGB2A2, CRTC3, ARCN1, YLPM1, GRK5, CTPS1, CPD, NACC2, IRAK3, EDNRA, BRD4, IGFBP6, DCN, NCAM1, CD302, OLFM4, PDZD2, GATAD2A, TCN1, FLT1, FXYD6, ABCA1, KCNJ16, FKBP5, SRRM2,
TIMELESS, FAM193A, TACC3, TACSTD2, UBR4, U2AF1, NELL2, SLC7A1, ITGA5, FZD10, HGSNAT, HOMER3, CX3CL1, ESRRG, ADAM22, GALNT7, RETREG3, ECHDC2, SYNM, RUNX1, NRN1, MTCL1, CD53, LMNB1

Link: https://ncbi.nlm.nih.gov/gene/6691
